# CPC006 MCF7 6H-mk-0591-80.0

Organism: Homo sapiens
Source: Enrichr library LINCS L1000 Chem Pert
Set type: genes differentially expressed after treatment with a drug or compound
Resource: https://clue.io/

Up-regulated or higher (63):
- ADCY2 (adenylate cyclase 2)
- ADH5 (alcohol dehydrogenase 5 (class III), chi polypeptide)
- AKAP9 (A-kinase anchoring protein 9)
- ALDOB (aldolase, fructose-bisphosphate B)
- AMACR (alpha-methylacyl-CoA racemase)
- AMDHD2 (amidohydrolase domain containing 2)
- AMZ2 (archaelysin family metallopeptidase 2)
- APBB2 (amyloid beta precursor protein binding family B member 2)
- APEH (acylaminoacyl-peptide hydrolase)
- ARHGAP12 (Rho GTPase activating protein 12)
- ARID5A (AT-rich interaction domain 5A)
- ASRGL1 (asparaginase and isoaspartyl peptidase 1)
- ATP6V1E1 (ATPase H+ transporting V1 subunit E1)
- B3GALT1 (beta-1,3-galactosyltransferase 1)
- BHLHE40 (basic helix-loop-helix family member e40)
- BUB1 (BUB1 mitotic checkpoint serine/threonine kinase)
- C2CD5 (C2 calcium dependent domain containing 5)
- CASKIN2 (CASK interacting protein 2)
- CCL25 (C-C motif chemokine ligand 25)
- CDH3 (cadherin 3)
- CDHR1 (cadherin related family member 1)
- CIZ1 (CDKN1A interacting zinc finger protein 1)
- CLEC4A (C-type lectin domain family 4 member A)
- CLN3 (CLN3 lysosomal/endosomal transmembrane protein, battenin)
- CLTA (clathrin light chain A)
- COL8A2 (collagen type VIII alpha 2 chain)
- CPD (carboxypeptidase D)
- CPNE6 (copine 6)
- DDX31 (DEAD-box helicase 31)
- DLEC1 (DLEC1 cilia and flagella associated protein)
- DTL (denticleless E3 ubiquitin protein ligase adapter)
- DYNC2LI1 (dynein cytoplasmic 2 light intermediate chain 1)
- EDA (ectodysplasin A)
- EI24 (EI24 autophagy associated transmembrane protein)
- EPOR (erythropoietin receptor)
- ERLIN1 (ER lipid raft associated 1)
- ESR1 (estrogen receptor 1)
- FBXL12 (F-box and leucine rich repeat protein 12)
- FOXM1 (forkhead box M1)
- GRID2 (glutamate ionotropic receptor delta type subunit 2)
- HEMK1 (HemK methyltransferase 1, mitochondrial release factors N(5)-glutamine)
- IL16 (interleukin 16)
- IL6ST (interleukin 6 cytokine family signal transducer)
- KCND3 (potassium voltage-gated channel subfamily D member 3)
- LOC100170939
- LOXL1 (lysyl oxidase like 1)
- MAIP1 (matrix AAA peptidase interacting protein 1)
- METTL4 (methyltransferase 4, N6-adenosine)
- NOC2L (NOC2 like nucleolar associated transcriptional repressor)
- NR0B1 (nuclear receptor subfamily 0 group B member 1)
- NR0B2 (nuclear receptor subfamily 0 group B member 2)
- PLCE1 (phospholipase C epsilon 1)
- PPCDC (phosphopantothenoylcysteine decarboxylase)
- PROS1 (protein S)
- PTK2B (protein tyrosine kinase 2 beta)
- RPAP1 (RNA polymerase II associated protein 1)
- SLC27A3 (solute carrier family 27 member 3)
- SMNDC1 (survival motor neuron domain containing 1)
- SNCA (synuclein alpha)
- SYNGR3 (synaptogyrin 3)
- TM4SF1 (transmembrane 4 L six family member 1)
- TRIM13 (tripartite motif containing 13)
- USP14 (ubiquitin specific peptidase 14)

Down-regulated or lower (7):
EPAS1, CDK16, CYP1A1, DGCR6L, ANK1, EFCAB11, CCND3
